Organism: Homo sapiens
Source: Harmonizome dataset LINCS L1000 CMAP CRISPR Knockout Consensus Signatures
Set type: gene perturbation
Association: gene-gene associations by differential expression of gene A following perturbation of gene B
Measurement: gene expression by L1000 assay

Increased expression (250):
LSM5, COL1A2, RPS4Y1, SSBP2, CPVL, CLEC2B, PRDX2, WFDC2, KDM5D, GET1, LOXL1, KCTD12, SEC23A, ITM2A, MECOM, TMEM14B, ZBTB18, COL3A1, ZDHHC6, RBM3, TLR4, BCHE, TMEM47, OLFM1, UBE2E3,
RPA3, RBX1, CBX3, NPM3, CD99, TNC, ADAM9, CD2, ITGAE, MAD2L1, SERPINF1, PFDN4, SRP9, CLEC7A, RNASE1, COPS4, FBXL5, COMMD8, ARHGDIB, FOXF1, CDC42, PRKCB, AKR7A2, GGH, ATF1,
SUMO3, TMX1, GNG10, FZD6, THAP12, SLC37A4, ARMCX2, NIPSNAP2, PPP3CB, SKP2, LPAR6, ESR1, RAD21, GTF2H5, EFNB2, NSL1, CCNG1, CETN2, PLN, COXFA4, TXNDC9, C7, PIN1, UBE2E1, HNMT,
RCN2, COL6A3, GIMAP4, ANXA6, GSTO1, CCR5, COPS7A, MANSC1, TMEM204, CDS1, CD48, TRMT5, LST1, BCL2, HADHA, AK4, HS3ST1, APOC2, TMEM126B, SORD, CTSK, AZI2, CD302, RDX, RPL36,
NELL1, SCD5, NFATC3, BMI1, SLC2A4RG, DPYD, RGS10, HIP1, SERPIND1, MED28, VWA1, EIF1AY, KCNJ2, CHST1, CYP2B6, HP, SRSF1, IKBKE, GIMAP6, CD300A, ARHGAP29, CFI, TMED7, CHN2, IGFBP2,
PCYOX1, HLA-DQA1, GPC3, NINJ2, PLA1A, SNRPG, THYN1, ATP2B4, GASK1B, UFL1, DUT, SUB1, FBN1, PPA2, NDUFB6, COX7B, AKR1B1, LCP2, ENC1, GPR183, GIMAP5, TXNIP, ZFP36L1, S100A2, GUCY1B1,
PSRC1, LRRC40, PSMA2, SLC39A6, LY96, ANXA5, RXRA, FXYD6, ACTL6A, UBE2V2, SDC2, SKP1, SMARCA1, AP1S2, RAPSN, RESF1, SFTPC, AIF1, CDC42EP3, ABCB6, LBR, PDLIM3, P4HA1, LPXN, LANCL1,
LAMP2, CEP15, SERPINE2, AKR7A3, FIS1, PTGIS, PDIA3, FUT8, CD93, SNX7, B3GNT1, CYP2A6, PRMT2, ASCL1, THBS1, YTHDF3, ATP5MG, C4BPA, ARMC1, CD3D, DIXDC1, PIPOX, FRZB, LGR5, GSTA4,
SEPTIN7, AVL9, YIPF5, EPHA4, SDHD, ANKS1B, PSMD10, SPIN1, NRN1, PKIA, RPS17, MGP, EFHC2, FBXO3, SELENOP, KRCC1, HMGN2, CYP3A4, FGL2, CCND1, BARD1, PRR7, GSTM3, ITGA2B, NDUFS4,
DMBT1, ITGA4, HPN, FSTL1, CILP, SALL2, PAFAH1B1, CEP57, DOK5, LTB, MTARC1, EPHB2, ACSL5, PLA2G2A, ACTB, RNASE6, SPAG16, TRIM13, PER3, C1orf174, FGF13, ASGR2, TPRKB, USP1, DSE

Decreased expression (249):
HSPA1A MT1X KRT14 SIK1 CDKN1A CA2 GPRC5A ISG20 IFI27 MAGEA3 BMP4 CST1 PLK1 S100A8 CA12 BAMBI RELB SLC38A1 ZFP36L2 DNAJC6 KRT8 BTG1 SERPINB2 KRT16 INHBA
FKBP11 CLTB PI3 ADM TPD52L1 PPP1R15A MX1 MUC5B INPP4B SLC39A14 MT1G KLK10 S100A7 SPRR3 BASP1 GADD45A CXCL13 RHCG POU2AF1 IRS2 SLPI STC2 KRT15 AKAP12 LRP4
CXCL5 HSPA2 PRAME PLAAT3 FNDC3B MT2A ADO ITGB4 MVP CD79A TIMM22 MT1H ABHD4 PARP12 CRCT1 CEBPB VAMP8 S100A9 KRT6B KRT6A H1-2 DAXX FXYD3 HS2ST1 HSPH1
SLC2A1 TCTA EGR1 IFI6 EIF2S3 SFN JUP TRIM29 MT1HL1 HMOX1 DDX21 CRYAB JUNB KCNJ16 INAVA CXCL3 FOXO1 MID1 CYP24A1 GPNMB MALL TIPARP IFIT3 SYT1 PIM1
ANXA1 CLIC3 SLC6A14 VEGFA TAP1 AQP3 KRT18 RABEP2 TNFSF9 GCNT3 KLK11 TUFT1 CTSL TACC2 GRB7 KLF6 HEPH CHST11 TP53I3 KRT7 ISG15 TEX10 RRAGC NEAT1 WARS1
NRCAM BACH2 SCGB2A2 S100P FADS3 CEACAM7 DNAJB2 VSNL1 HERC6 UBE2L6 RAI14 CTSA HK2 RAPGEF2 SPRR1B NOP16 DKK1 CHGB HSPA6 DSP SEC14L1 RRP12 PFKP NEU1 CALB1
AVPI1 SPRR1A PAX5 SLC7A5 SGK1 NLRP2 MAGEA1 XIC FOSL2 COCH VPREB1 DNAJB1 SLC7A1 SLC26A3 CSRP2 AREG DDX3X SPOCK1 GRN SLC31A2 SMAD3 CHST15 ZBED2 IFI35 EEF1A2
SUPV3L1 RCAN1 DHRS2 JMJD6 SLC36A1 DNAJA3 ATF4 EPHA2 S100A14 NPAS2 STX4 TNFRSF10B MATN2 DNAJC2 BLNK KYNU ZC3H12A SLC3A2 HTATIP2 MTCL1 VLDLR BCL3 COBL GSTP1 IL1RN
BSG MKNK2 SERPINB1 CAST HILPDA TGFA H2BC5 KLF5 SPRR2B CSTA ETHE1 CD37 RAB9A JADE3 LGALS4 GULP1 MAP1LC3B H2BC12 RNF128 PUM3 CDH17 LYPD3 SOX9 MAGEA12 TNIP1
SAT1 PDE8B CXCL2 STAT1 PCBD1 MAGEA4 MT1F ANTXR1 LAMC2 KRT23 CEACAM5 CTSD OFD1 MYOF MICB ALDH5A1 RABAC1 GJA1 ADGRE5 POLR3E TENT5A CD19 ECM1 ZNF281

Gene set: PRKCE
protein kinase C, epsilon. Protein kinase C (PKC) is a family of serine- and threonine-specific protein kinases that can be activated by calcium and the second messenger diacylglycerol. PKC family members phosphorylate a wide variety of protein targets and are known to be involved in diverse cellular signaling pathways. PKC family members also serve as major receptors for phorbol esters, a class of tumor promoters. Each member of the PKC family has a specific expression profile and is believed to play a distinct role in cells. The protein encoded by this gene is one of the PKC family members. This kinase has been shown to be involved in many different cellular functions, such as neuron channel activation, apoptosis, cardioprotection from ischemia, heat shock response, as well as insulin exocytosis. Knockout studies in mice suggest that this kinase is important for lipopolysaccharide (LPS)-mediated signaling in activated macrophages and may also play a role in controlling anxiety-like behavior. [provided by RefSeq, Jul 2008] (NCBI Entrez Gene Database, 5581)
Link: https://ncbi.nlm.nih.gov/gene/5581
